Organism: Mus musculus
Source: Enrichr library Gene Perturbations from GEO
Set type: genes differentially expressed after knockdown, knockout, mutation or overexpression of the named gene
Resource: http://www.ncbi.nlm.nih.gov/geo/

Up-regulated or higher (344):
0610040A22Rik, 1110020A21Rik, 1110020C17Rik, 1110028F18Rik, 1700001L05Rik, 1700003E16Rik, 1700003I16Rik, 1700020G03Rik, 1700054O19Rik, 1700080G18Rik, 1700084C06Rik, 1700110K17Rik, 2010004M13Rik, 2300002M23Rik, 2310043M15Rik, 2410017I17Rik, 2600006K01Rik, 2610319H10Rik, 2810455O05Rik, 2810474C18Rik, 2900042A17Rik, 2900046D03Rik, 3010003L21Rik, 4631423B10Rik, 4921521D15Rik,
4930407I10Rik, 4930428F12Rik, 4930430O22Rik, 4930448D08Rik, 4930466K18Rik, 4930467D21Rik, 4930481B07Rik, 4930507D10Rik, 4930515G01Rik, 4930542C16Rik, 4930555B11Rik, 4930592I03Rik, 4930594C11Rik, 4931408D14Rik, 4931431B13Rik, 4933406C10Rik, 4933411D12Rik, 4933417D19Rik, 4933440N22Rik, 5330403D14Rik, 5330406M23Rik, 5430434F05Rik, 5730411F24Rik, 5830410O09RIK, 5930403N24Rik,
6030445D17Rik, 6330531I01Rik, 6430562O15Rik, 6530406A20Rik, 9030612E09Rik, 9230112D13Rik, 9430014F16Rik, A130012E19Rik, A830052D11Rik, A930012O16Rik, AA415398, AA517864, AA986695, Abca2, Ablim3, Acsf3, Actl10, Actr3b, Adam6a, Adam6b, Adgrb1, Adgrb2, AI606473, AI662245, AI853106,
Ak7, Akr1b7, Akr1c19, Aldh1b1, Aldoart2, Alx4, Ambp, Ang2, Angptl8, Ankrd68, Aoc1l2, Aqp2, Arglu1, Arhgef19, Armh4, Arsg, Asgr1, Atp2c2, AY036118, B3GNT1, B930054O08, BB319198, Bbs1, BC048562, Bcam,
Bcdin3d, Bcl3, Bdkrb2, Blnk, C2, C4b, C79015, C79741, Ca9, Cass4, Ccl19, Ccl9, Ccn1, Ccr1l1, Cd300lf, Cd68, Cd8b1, Cdcp3, Cep78, Clcn2, Cldn14, Clec2l, Col9a2, Cox6b2, Cpa5,
Crym, Csf2, Csta2, Cxcl5, Cxcl9, Cyp11b2, D130062J10Rik, D2Ertd112e, D2Ertd612e, D430020J02Rik, Dapl1, Deaf1, Doc2a, Dpt, Dusp1, E130304I02Rik, Echdc3, Egr1, Epb41l4a, Epor, Eppin, Erich6, Erich6b, Esyt3, F10,
F2rl1, Fam151a, Fam3b, Fgd6, Fgf18, Fos, Foxp3, Fthl17a, Fv1, Galr2, Garnl3, Gdpd2, Gdpd5, Gjb5, Gm10010, Gm10308, Gm10575, Gm11627, Gm12843, Gm13043, Gm13526, Gm15247x, Gm16619, Gm16740, Gm17762,
Gm2682, Gm3579, Gm38457, Gm4988, Gm550, Gm6225, Gm9754, Gm9873, Gpr146, Gpr3, Gvin1, Gzmm, H2-Eb1, H2bw2, H3c10, Hacl1, Hoxa13, Hoxb5os, Hpn, Hrct1, Hsd17b2, Hsd17b8, Ier2, Ift140, Igf1os,
Il13ra2, Il1rn, Il9, Inhbb, Irx6, Itgax, Itgb2, Kcnk12, Kcnmb4os1, Kcnt2, Kdf1, Klf3, Klhdc8b, Klra18, Klrg2, Kng1, Krt18, Lgals4, Lhx8, Litchi, Lmo1, Lmx1b, LOC100504854, Lratd1, Lrrc27,
Lrrc4b, Ltc4s, Ly6c1, Ly6d, Magef1, Mansc1, Med11, Med18, Mei1, Mmgt2, Mn1, Morn5, Mospd1, Nckap5los, Nkx6-1, Nphs1os, Nr5a1, Ntf5, Nyx, Oas2, Orm2, Osbpl10, Oxld1, Pabpn1l, Pcbd1,
Pde5a, Pdzrn4, Pik3cb, Pik3r5, Pim2, Pitx3, Pkd1l2, Pkp1, Pla2g2c, Plcb2, Pld6, Plut, Pmch, Pnkp, Pnldc1, Pou2f2, Ppm1h, Ppp1r1b, Prodh2, Prps1l1, Prr29, Prss35, Prss45, Prss50, Pyy,
Rab44, Rabl3, Rac3, Rap1gapos, Rasgrp4, Rfx3, Rfx8, Rgs9bp, Rrad, Rxrg, Samd11, Sdcbp2, Septin14, Serpina3n, Sh2d4b, Shroom1, Sirt6, Six2, Slamf9, Slc25a26, Slc29a2, Slc5a5, Snx20, Sohlh2, Spmip10,
Srrm4os, Stamos, Sult2a2, Syn1, Tada1, Tasl, Tbx6, Tcl1, Tekt3, Tescl, Tesk2, Tet3, Tex56, Tinagl1, Tkfc, Tlr13, Tmed11, Tmem252, Tmem42, Tmem72, Tnfsf11, Tnnt1, Toporsl, Trim40, Trim45,
Trim66, Trpv4, Tslp, Tspan6, Tssk6, Tubb3, Tulp2, Txnl4b, Ucn, Vpreb1b, Vps45, Wnt16, Wnt2b, Xkr5, Zcchc8, Zfp296, Zfp474, Zfp575, Zfpm2

Down-regulated or lower (256):
Krtap13-1, Gsdmcl2, Ccdc134, Ftmt, C230007H23Rik, Fli1, Oit3, Zfp58, Scgb1b27, Tas2r119, Oas3, Ywhaz, Vmn1r148, Rcn1, Pex10, Krt26, Tmem269, Nppc, AU015603, Nrn1, Ereg, Synrg, Garem2, 1700063K16Rik, Igip,
Gm11691, 5730493B19Rik, Gm15706, Slc22a30, Ccl22, GM9306, Kpna4, Acot2, Cryba1, Gm7056, Zp3, Cyp2c37, Rerg, D430019H16Rik, 9130231A04Rik, H4c2, Sp3os, Junos, Elavl2, 9430034F23Rik, C230079E05Rik, Fbp1, Slc18a2, Vgf, Xcl1,
BB086117, Rhbg, 1810009J06Rik, Ccdc14, Itln1, H3c4, Nap1l3, AY512915, Or51e1, Mettl25, Mpzl3, Alx3, 2310030G06Rik, Kctd12, Fgf10, Epgn, Lrrc3b, Jkampl, Gm15886, AW050198, Ppp1r1c, Bend4, Hoatz, Moxd2, Zfp729a,
Kbtbd13, Trpc3, C77905, H2bc4, Ces2g, Colgalt2, Prrg4, Tatdn2, Npm3-ps1, 2900052L18Rik, Ubxn8, Ackr1, Adam21, Eomes, Rrp12, Cmbl, Tm6sf2, 4930500H12Rik, Nhlrc1, 4930594M17Rik, Prdm16, AU022804, Rnf169, Rasip1, 4930431P03Rik,
Wdr75, Gzmd, Ppcs, H3c2, Stk11ip, Dusp23, Tinag, Kbtbd8, 4932433N03Rik, 2410018L13Rik, LOC100504128, Bnc1, Vgll4, Gstm6, Gm9933, Ermap, Ehd3, Sema3c, Comtd1, Fam124b, Mdrl, A830029E22Rik, Grm8, Ankrd13b, Slfn2,
4933436N17Rik, A930026B05Rik, Rabep2, Fam131b, Shisal2b, LOC100505062, Cep72, Hoxb9, Islr2, Phkg1, Ctsw, B630019K06Rik, Gm9861, 2610021A01Rik, Klk9, Depdc1a, Gm10523, Xrn1, Fahd1, Fam243, D11Ertd729e, Ghsr, 4930445B16Rik, Gbp6, Nbea,
Phyhip, AU040096, 2900076A07Rik, Bhlhe22, Gbp10, Mir17hg, C80425, Usp38, C130070B15Rik, Rmnd5b, Gm20204, Prmt6, Efs, Syt11, Krtap7-1, S1pr4, AU014876, Pnma8a, Tex48, Runx3, Gabre, Smco4, Clec4f, Kbtbd7, Xpnpep2,
Cox7a1, Gbp3, Slc22a21, BC065403, Krt33a, Gm15122, Elfn2, Pheta2, Snord47, Khk, Ccna1, Gm3556, Sfxn4, Satl1, Lipt1, D14Ertd16e, Azgp1, Jazf1, Col8a2, Stk32c, Rsph10b, 2810408B13Rik, Gbx2, Rbm20, Rnf208,
Habp2, AI605517, Zfp317, C130090I23Rik, Sh3yl1, Olfml1, Hoxb8, Tdrd1, Slc2a13, Pnpla1, Clec1a, D1Ertd448e, Otp, Mirlet7d, Igsf11, 1700072H12Rik, Tmem207, Fam151b, Ube2o, Stk26, Slc22a29, Tubgcp6, Pierce1, C130036L24Rik, Wnk3,
Pou4f2, 4933427D14Rik, Ago2, Coxfa4l3, Zdbf2, A630012P03Rik, Gm10700, E030011O05Rik, Nrg4, Neudnr, Slc17a3, Zbtb39, Pkdrej, Ncf2, Enpep, Or5p57, Gm3227, Rpp40, Zfp541, Tmod4, Frrs1l, Gm10762, Zfp51, Snapc1, Oasl2,
Ccr8, Icam2, Lpar4, A630026N12Rik, Cers2, Dmxl2

Set: Deaf1 OE mouse GSE12367 sample 1682
Study: GSE12367
